Gene set: Silodosin_A-172
Species: Homo sapiens
Database: Harmonizome dataset Tahoe Therapeutics Tahoe 100M Perturbation Atlas
Description: Silodosin perturbation in A-172 cell line (Tahoe Therapeutics)
Set type: drug perturbation
Association: gene-drug perturbation associations by differential expression of gene following drug perturbation
Measurement: gene expression by RNA-seq

Increased expression (100):
- SPARC (secreted protein acidic and cysteine rich)
- DCBLD2 (discoidin, CUB and LCCL domain containing 2)
- FBN1 (fibrillin 1)
- COL1A2 (collagen type I alpha 2 chain)
- HSP90AB1 (heat shock protein 90 alpha family class B member 1)
- PLAT (plasminogen activator, tissue type)
- COL3A1 (collagen type III alpha 1 chain)
- ATP13A3 (ATPase 13A3)
- AKT3 (AKT serine/threonine kinase 3)
- YWHAQ (tyrosine 3-monooxygenase/tryptophan 5-monooxygenase activation protein theta)
- SERPINE1 (serpin family E member 1)
- SUCNR1 (succinate receptor 1)
- CD44 (CD44 molecule (IN blood group))
- ABCA1 (ATP binding cassette subfamily A member 1)
- GLS2 (glutaminase 2)
- COL5A2 (collagen type V alpha 2 chain)
- MEIS2 (Meis homeobox 2)
- FNDC3B (fibronectin type III domain containing 3B)
- SOD2 (superoxide dismutase 2)
- TNIP1 (TNFAIP3 interacting protein 1)
- XPO1 (exportin 1)
- PHLDA1 (pleckstrin homology like domain family A member 1)
- DPYSL3 (dihydropyrimidinase like 3)
- NAMPT (nicotinamide phosphoribosyltransferase)
- GPC6 (glypican 6)
- ITGB1 (integrin subunit beta 1)
- PICALM (phosphatidylinositol binding clathrin assembly protein)
- RNF145 (ring finger protein 145)
- RTN4 (reticulon 4)
- HNRNPU (heterogeneous nuclear ribonucleoprotein U)
- OPTN (optineurin)
- STAT1 (signal transducer and activator of transcription 1)
- EHBP1 (EH domain binding protein 1)
- NUCKS1 (nuclear casein kinase and cyclin dependent kinase substrate 1)
- NPR2 (natriuretic peptide receptor 2)
- CALM2 (calmodulin 2)
- KLF7 (KLF transcription factor 7)
- USP3 (ubiquitin specific peptidase 3)
- MEF2A (myocyte enhancer factor 2A)
- MARCHF6 (membrane associated ring-CH-type finger 6)
- NCKAP1 (NCK associated protein 1)
- MAP4 (microtubule associated protein 4)
- LAMB1 (laminin subunit beta 1)
- TNFRSF10B (TNF receptor superfamily member 10b)
- B2M (beta-2-microglobulin)
- ECPAS (Ecm29 proteasome adaptor and scaffold)
- EIF4G2 (eukaryotic translation initiation factor 4 gamma 2)
- GLIS3 (GLIS family zinc finger 3)
- ZNF148 (zinc finger protein 148)
- ITM2B (integral membrane protein 2B)
- ITPRID2 (ITPR interacting domain containing 2)
- NUP58 (nucleoporin 58)
- ELL2 (elongation factor for RNA polymerase II 2)
- CYLD (CYLD lysine 63 deubiquitinase)
- DIRAS3 (DIRAS family GTPase 3)
- NFKBIZ (NFKB inhibitor zeta)
- RNF24 (ring finger protein 24)
- HSP90AA1 (heat shock protein 90 alpha family class A member 1)
- HERC1 (HECT and RLD domain containing E3 ubiquitin protein ligase family member 1)
- WDR26 (WD repeat domain 26)
- SP3 (Sp3 transcription factor)
- TMEM41B (transmembrane protein 41B)
- IQGAP1 (IQ motif containing GTPase activating protein 1)
- ARHGAP21 (Rho GTPase activating protein 21)
- ADAM17 (ADAM metallopeptidase domain 17)
- WWTR1 (WW domain containing transcription regulator 1)
- TBC1D5 (TBC1 domain family member 5)
- USP9X (ubiquitin specific peptidase 9 X-linked)
- DDX17 (DEAD-box helicase 17)
- MYH9 (myosin heavy chain 9)
- PPFIBP1 (PPFIB scaffold protein 1)
- B4GALT5 (beta-1,4-galactosyltransferase 5)
- OGA (O-GlcNAcase)
- PDIA6 (protein disulfide isomerase family A member 6)
- ZEB2 (zinc finger E-box binding homeobox 2)
- KIFAP3 (kinesin associated protein 3)
- MICU3 (mitochondrial calcium uptake 3)
- ITGAV (integrin subunit alpha V)
- CD47 (CD47 molecule)
- EIF2AK2 (eukaryotic translation initiation factor 2 alpha kinase 2)
- MAN2A1 (mannosidase alpha class 2A member 1)
- ESYT2 (extended synaptotagmin 2)
- CCL2 (C-C motif chemokine ligand 2)
- NPM1 (nucleophosmin 1)
- HUWE1 (HECT, UBA and WWE domain containing E3 ubiquitin protein ligase 1)
- PPP2R2A (protein phosphatase 2 regulatory subunit Balpha)
- NBAS (NBAS subunit of NRZ tethering complex)
- GPCPD1 (glycerophosphocholine phosphodiesterase 1)
- SNX9 (sorting nexin 9)
- VPS13C (vacuolar protein sorting 13 homolog C)
- TWSG1 (twisted gastrulation BMP signaling modulator 1)
- VMP1 (vacuole membrane protein 1)
- UAP1 (UDP-N-acetylglucosamine pyrophosphorylase 1)
- SLC44A1 (solute carrier family 44 member 1)
- SMARCC1 (SWI/SNF related BAF chromatin remodeling complex subunit C1)
- PABPC1 (poly(A) binding protein cytoplasmic 1)
- TPR (translocated promoter region, nuclear basket protein)
- BLTP1 (bridge-like lipid transfer protein family member 1)
- RNASE1 (ribonuclease A family member 1, pancreatic)
- CLU (clusterin)

Decreased expression (100):
HSPA5 VIM COL5A1 IGFBP3 KCNMA1 TRIO ADAMTS6 NDRG1 SLC39A11 CSTB AHNAK LMNA ARHGEF10 LOX ABI3BP CACNA2D3 CDH13 EGFR GAPDH TMSB10 GBE1 FBXL7 MARCKS PRELID2 ABL2
FN1 RABGEF1 HDAC9 RIGI RND3 ZC3HAV1 FSTL1 RPS6KA2 THBS2 CENPF TPT1 ANXA2 EFNA5 SIPA1L3 ARL6IP1 VCL FTL EIF1 MT2A FLNA RUNX1 IFITM3 MYOF KDM4B NAV2
MACF1 INTS6 CANX ZFP36L1 BACE2 PRKAG2 SDCCAG8 HSP90B1 AEBP2 RPLP2 HERC4 PODXL HS3ST3A1 DLG1 ADARB1 COL8A1 HLA-B TAF15 AFF4 AGAP1 RBMS3 SEMA5A RPL12 KCNQ5 SQSTM1
SLCO1B3-SLCO1B7 MAP1B SORBS2 RSAD2 RPL23 RPTOR WSB1 SEC61G CALR ITPR1 LRRFIP1 TEAD1 LARP1B ANXA1 DPYSL2 SPIRE1 FARP1 RPL28 IFIT2 CAPN2 BHLHE40 ASAP2 HLA-C NSD2 HM13
